GSE226249 2 V 3 PIRFENIDONE HUMAN
Homo sapiens, Enrichr library RummaGEO DrugPerturbations 2025

Study: GSE226249
Set type: genes differentially expressed after treatment with a drug or compound
Resource: https://rummageo.com/

Up-regulated or higher (407):
ABCA5, ABCA6, ABCA8, ABHD4, ACCS, ACD, ACKR4, ACOT13, ACOX2, ACSS3, AKAP8L, AKR1C3, ALDH2, ALDH3A2, AMIGO1, AMPD3, ANGEL1, ANXA4, APBB1IP, APLP2, ARHGAP28, ARHGEF3, ARHGEF6, ARL4C, ARL6IP5,
ARMC7, ARMC9, ARMCX1, ARMCX3, ATP6AP2, ATP6V1A, ATP9A, AUH, B2M, B3GALT4, BACH2, BAZ2B, BCDIN3D, BCL2L11, BDH2, BDKRB2, BMERB1, BNIP3L, BRD10, BTG2, C14orf132, C1RL, C3, C6orf120, CAMLG,
CAPN5, CARD6, CBX7, CCDC102B, CCDC69, CCL2, CCL7, CCN3, CCND2, CCNG1, CCNG2, CD82, CDKN2B, CDPF1, CELF2, CFB, CHD6, CHI3L1, CHORDC1, CLCN6, CLIP4, CMBL, COL4A4, COL4A5, COLEC11,
COQ8A, CORO2B, CPXM2, CRABP2, CREB5, CREBRF, CREG1, CSTA, CTNS, CTSA, CTSF, CTSK, CTSL, CTSO, CYB561A3, CYB5D2, CYB5R5, CYBRD1, CYFIP2, CYP1B1, CYP27A1, CYSLTR2, DACH1, DCAF5, DDR1,
DENND11, DLL1, DNPEP, DTNA, DUSP22, ECM1, EDA2R, EDEM2, EEPD1, EFNA5, EHD3, EIF4B, ENPP2, EPHX1, ERMAP, FADS2, FAIM2, FAM117A, FAM117B, FAM171B, FAXDC2, FBXL20, FBXO32, FGD4, FGF7,
FGFR4, FLCN, FTH1, FTL, FZD1, GABARAP, GAL3ST4, GCH1, GLB1, GLMN, GLMP, GNPDA1, GOLGB1, GPNMB, GPR108, GPR137B, GPX3, GSDME, GSTM2, GTF2IRD2B, GYPC, GYPE, H2AC6, H4C15, H6PD,
HBP1, HECA, HEXA, HGSNAT, HIBADH, HLA-B, HMOX1, HS1BP3, ICAM1, IFI16, IGBP1, IL1R1, IL6R, ING4, INKA2, IP6K2, IRS2, ISCU, ISOC1, KBTBD3, KCNJ2, KCNK1, KCTD1, KDM5D, KLHDC2,
KLHL24, L3MBTL1, LAMA2, LETMD1, LGALS3, LHFPL2, LITAF, LMBR1, LMBR1L, LMBRD1, LPAR1, LRIG1, LURAP1L, LYNX1, MAN1A1, MAP2K6, MAP3K12, MARF1, MCC, MIMS2, MINDY1, MMP12, MPPE1, MSI2, MSX2,
MTA3, MTHFR, MTSS1, MUSK, MXI1, MXRA5, MYBPH, NADSYN1, NATD1, NBR1, NCOA7, NEK9, NEO1, NFE2L2, NFIL3, NFKBIA, NINL, NIPAL2, NLGN4X, NMRK1, NPC2, NPRL2, NR1H3, OAF, OBSCN,
OPTN, ORAI3, PAPPA, PARP14, PBXIP1, PCDH18, PCDHGA1, PCDHGA10, PCDHGB7, PCMTD1, PCSK2, PCYOX1, PDGFRA, PDPN, PDPR, PDZRN3, PELI2, PERP, PEX39, PFKFB2, PGF, PGPEP1, PHF21A, PIK3IP1, PLBD2,
PLSCR4, PPARA, PPFIBP2, PRKCSH, PROS1, PRRG1, PRRX1, PSMB9, PSME1, PTPRD, QPRT, RAB5B, RAB7B, RASL12, RBL2, REV3L, RFTN2, RGCC, RHOQ, RNASEL, RNF130, RNF157, RPS27L, RPS4Y1, RRAGB,
RRM2B, RSPO3, RTL5, S100A6, S100B, SARAF, SAT2, SATB1, SCD5, SCPEP1, SECISBP2, SESN1, SESN3, SFTPA2, SH3PXD2B, SHC3, SHFL, SKAP2, SLC1A3, SLC25A42, SLC27A3, SLC2A11, SLC35E2B, SLC38A7, SLC39A8,
SLC40A1, SLC44A1, SLC66A3, SLC7A7, SLC9A9, SLITRK5, SMIM14, SNAI2, SNN, SNRPN, SNX1, SNX29, SNX33, SNX9, SOBP, SOD2, SPATA18, SPG21, SPPL3, SPRY1, SQOR, SQSTM1, SREBF2, SRPX, ST3GAL1,
STAT2, STAT6, STOM, STX3, SUMF1, SWT1, SYF2, TBC1D17, TBC1D20, TBC1D22B, TBCK, TCF7, TCP11L2, TENM4, TFDP2, TGFBR3, TGM2, TKT, TLCD2, TMEM119, TMEM120B, TMEM140, TMEM150A, TMEM200A, TMEM217,
TMEM219, TMEM35A, TMEM42, TMEM8B, TMSB4X, TMT1A, TMTC4, TNFAIP2, TNFRSF10B, TNFRSF19, TNFRSF21, TNIK, TNIP1, TP53INP1, TPRG1L, TPT1, TRANK1, TRAPPC2L, TRIM2, TRIM38, TRIM5, TRPS1, TSC22D1, TTC8, TUT7,
UAP1L1, UBE2H, UBE4B, USF3, USP9Y, UST, UTY, VASH2, VAT1, VMA22, VPS39, VPS41, WASHC2C, WDR19, WDR59, WIPI1, XPC, YPEL2, YPEL5, ZC3H6, ZCCHC14, ZEB2, ZFY, ZHX2, ZKSCAN1,
ZMYM2, ZNF229, ZNF521, ZNF528, ZNF606, ZNF608, ZP3

Down-regulated or lower (743):
FJX1, ENO1, AWAT2, RNF150, FAM120A, SCML2, TFDP1, RUVBL2, NUP50, ALDH1B1, AIMP2, CCDC18, CCNA2, KCTD5, PUS7, ARID3B, RFC5, ZGRF1, NUP62, TRABD2A, OXTR, IKBIP, IL11, HMGB3, PLK4,
CDKN2C, PLOD2, VANGL1, AP1S3, CD274, ACADVL, DNA2, ADGRL4, CKAP5, GTPBP4, ALYREF, CDYL, G2E3, NUP155, B4GALT4, KIF5B, IGF2BP1, C11orf24, CCT5, MASTL, SEC14L3, AURKB, TACC3, KIAA1549L, NME1,
FGL2, PPM1G, SEPHS1, TUBB4B, C5orf34, SERPINE1, KIF11, ALG10B, PTGS1, POLD2, LARP4B, CCDC138, NEU3, STIP1, PPP1R14B, SRSF3, FAM107B, PGAM5, EIF2S1, DKC1, ACTR1A, SLC7A1, DUSP14, WDR76, MIS18BP1,
ERI1, CENPT, ZWINT, TMPO, HELLS, TUBA1B, ARHGAP19, MCM3AP, CNOT9, SMPD4, CBFB, USP5, EVA1A, HSP90B1, PFN1, LCORL, PRMT3, HMGB2, ZNF718, ZNF736, CS, WDHD1, DIAPH3, FKBP5, RAB8A,
HAUS3, UBAP2, TEK, PER3, TMEM106C, C12orf75, TCERG1, FIRRM, KPNA2, RB1, EED, NUP85, HNRNPA1, TRIM59, POLE3, TRMU, PLN, BUB1B, MSRB3, H2AZ1, POLR1G, POLE2, ATL2, NLN, ECT2,
NEDD1, MCM7, PSMD13, NUP107, DIAPH1, FOXM1, HSPB7, LDHA, CCDC3, VASP, POLR1B, MSN, EIF5AL1, RASSF1, CTPS1, DDX39A, ACAD9, NBPF1, NUDC, GINS1, GOLIM4, MCM5, MANF, MLXIPL, ARPC5,
RFC4, NEK7, CCT3, COL4A1, DCK, RAD51AP1, SKA3, ANAPC15, FAM20B, XYLT1, ARID1A, DROSHA, RPN1, HNRNPAB, NOL11, HAUS8, RRP1B, TPM1, NUP188, WDR62, BRD8, POLA1, EDIL3, RUMY2, BUD13,
ANLN, RWDD4, ENAH, PA2G4, FANCI, ITGB1, RASD2, EIF3B, ANP32E, SLC38A1, ERGIC1, EARS2, GJD3, SPDL1, PGM2, HNRNPH1, PLAUR, TIPE1, CCNF, ZWILCH, RACGAP1, FIGNL1, PLK1, PDHA1, SSTR1,
SRSF1, P2RX5, POLH, KPNB1, CENPP, BARD1, HNRNPA3, ESCO2, TOPBP1, CEP41, LYG2, FOXE1, ILK, TPMT, MTHFD1, MDC1, CCDC150, PDIA3, RRAD, CDC25A, CSTF2, NECTIN3, ADARB1, KIF23, NASP,
LAS1L, MYOCD, UGGT1, SPECC1, BYSL, SLC29A1, SRRM1, IQCJ-SCHIP1, HAUS2, DDX11, LRIG1, TIMELESS, KNL1, MYO19, SGO2, FAM167A, ZYG11A, SMC4, SERPINA2, NDC1, CEP135, DDX46, DUSP12, RAN, ANKLE2,
AMIGO2, ACTA2, DDX56, TRIM6-TRIM34, R3HDM1, ITPRID2, HACD2, TOMM40, ZNF738, HMOX2, ACTG1, FGF5, CDC42EP3, FGF1, FN3KRP, YEATS4, GINS2, NUP43, HNRNPA2B1, CHST3, EWSR1, TCF19, EHD4, PSMD2, CDCA7L,
ANXA2, FERRY3, DNMT1, CDC20, MYL12A, SAP30, CLN6, IVNS1ABP, JPT2, SNRNP200, SPAG1, EIF4A1, ZNF66, ATAD2, DTL, SACK1D, DCTPP1, MCM4, LRIG3, POC1A, STMN1, HNRNPDL, CDC7, NANS, NUDCD1,
SUV39H2, CHRNB3, SLC25A4, WDFY1, GABBR2, PSMC3, ATP5MC1, BRIP1, BCAR3, SASS6, GMNN, AGK, ARHGAP11A, SLC7A6, REXO5, CBL, ODF2, ACTR2, ABCF2, NHSL1, FARSB, LXN, WNT5B, MARCHF4, PITPNM3,
RANBP1, PUM3, TOMM34, BMPR1B, NSD2, NEFM, PSMD3, RELT, AHSA1, HAUS6, NCAPG2, H3-7, TIMM50, EZH2, EIF4H, CENPO, TIMM10, RFWD3, UBE3C, SSX2IP, NCAPG, FUS, KIF15, TUBB, EDRF1,
NEIL3, ATAD5, POTEF, KIFC1, DDIAS, RASA3, EXOSC2, RFLNB, DDX51, PDLIM5, DOLPP1, CAMK1, MCM6, GLIPR1, NUP153, ZNF714, DEMA1, RBL1, SZRD1, NOC3L, IMP4, PDXP, DNAJB11, FTSJ1, SURF4,
CENPN, CIP2A, ELAVL1, CDCA7, EBNA1BP2, RTTN, RANBP17, CAV2, PI4K2B, ITGA5, RAD18, NPPC, CEP192, ZNF473, MCM3, NDEL1, AUP1, KMT5A, U2AF2, COTL1, WDR1, NUP98, ITGA3, CSE1L, AARS2,
ASH2L, GINS4, DFFA, PHB1, CYCS, HIRIP3, KIF20A, RPS6KA6, PRMT5, SART3, MGLL, MICAL2, ITSN1, CBX1, NUP93, TOE1, ARF6, GATA4, PSMC3IP, CKAP4, DCLRE1B, CDH2, HNRNPL, BORA, UCHL5,
CHL1, CEP78, SSRP1, HAT1, MYL6, TUBB6, KCNJ8, POLE, XRCC2, CDK2, ADAMTS1, TCHP, CDCA4, MTMR2, ARPIN-AP3S2, RRM1, EPB41L3, FBXO5, LRRC15, MMS22L, TUBGCP3, BDNF, MAD2L1, APEX2, MAP7D3,
GABPB1, OTUD6B, PRPF4, TMEM106A, CEP97, PAX6, PDIA6, BANF1, SKA1, CEP85, IGFBP7, TICRR, RBBP8, DSG2, SH3BP5L, SMARCC1, POGLUT3, HYLS1, USP13, NCAPD3, KCNQ5, GINS3, TOP3A, SHTN1, SNRNP40,
POLD3, COASY, VRK1, MZT1, PFAS, TAS2R30, U2SURP, NOP16, VPS72, ABCF1, HIPK1, RNF26, RCAN1, CPSF6, TARDBP, ALCAM, NCAPH, GNAI3, IPO5, PBRM1, RFC3, SCARA3, PTPDC1, GSTCD, TRAP1,
CDC25C, SLF1, FXR2, MBNL1, PSRC1, TXNDC5, KIF4A, SRSF2, ATRIP, TBC1D3D, DBF4B, PIMREG, AP2M1, APAF1, TNFRSF12A, MTCL2, ABCB10, FANCG, RAI1, POLR2D, CENPE, KIF22, UAP1, UHRF1, TPI1,
RNASEH2A, SNRPA1, STIL, COLGALT1, TSC22D2, PDHX, KBTBD8, TMX1, KIF18A, INCENP, IPO9, TBC1D1, BUB3, DSN1, E2F8, TSEN15, DOP1B, CALM3, ERCC2, FUBP1, USP1, BIRC5, ARHGEF39, WRAP53, LMNB2,
CLEC12B, NGF, POLDIP2, POLR1A, MAPK1IP1L, SAE1, PRPF38B, CENPK, HNRNPM, UBR7, TPM4, PCSK7, C3orf52, TRAIP, SPAG5, ALMS1, IGFBP3, SMC1A, CHAF1A, ACTN1, CDCA2, PRPS2, SLC45A3, KATNAL1, SNRPB,
RAD51, UBASH3B, LRRC59, ID4, GTF2H2, ACTG2, IPO4, ARSJ, FANCA, MYBL2, CLOCK, TSLIG3A, MYCBP, ILF3, CCNI, CDCA3, PHF19, CNTROB, SYNGAP1, CCT7, METTL1, ESPL1, STK33, CENPA, ANKRD52,
MTMR9, FANCM, BUB1, MPP3, SPIN4, PAICS, NPR2, UFD1, BMAL2, TUBA1C, VARS1, EDN1, RAB33B, RCC1, ZDHHC5, ARHGAP11B, MIS18A, GMPPB, URB2, WBP11, NDE1, FAM111A, BRINP3, RFT1, PAWR,
CCM2, POLGARF, PSMB3, TGFBI, SLTM, HNRNPUL1, EXOSC9, AURKA, TMPRSS4, TRIP13, LRRC8C, YWHAH, BLTP2, PAQR4, FANCB, SUV39H1, CRISPLD2, HAS2, PNN, SF1, MCM10, DBF4, SEMA3C, NCAPD2, CORO1C,
CEP89, ITGA1, ICMT, MELK, MYPN, GPATCH4, CENPV, CEMIP2, MEAK7, C4orf46, ELP4, CCDC14, RMI1, TSR1, ID2, LBR, PRIM1, MKI67, NOP56, EIF4G1, LMNB1, KNSTRN, DTYMK, BCL2L12, FST,
DNAJC11, KCNMA1, NSUN2, CPAP, GNB4, DONSON, ORC6, RGMB, MCAM, XRCC1, CTDSPL2, C2orf69, CEP72, TRA2B, KIF18B, CCN2, DNAJC9, FAM216A, EZR, SRSF7, PARP1, CHAF1B, WDR77, PRPF3, MCMBP,
CASP2, SMAD6, RUVBL1, PDAP1, ARPC2, H2AZ2, BMP6, WSB2, AXL, PFKP, PCDHB11, TTF2, PDIA4, PRC1, MRTO4, TCP1, ATP10A, NETO2, TRUB1, HMGB1, PTBP3, POFUT1, TUBG1, ELP6, KNTC1,
UBE2C, L3MBTL2, CKAP2, FOSL1, DEK, JPT1, FAM111B, KLC1, RAD21, DDX20, DOCK2, RFC2, FAF1, TTF1, MFN2, SLC25A5, PXDN, MYDGF
